# AF-81-IV73_1uM

Organism: Homo sapiens
Source: Harmonizome dataset NIBR DRUG-seq U2OS MoA Box Gene Expression Profiles
Set type: drug perturbation
Association: gene-drug perturbation associations by differential expression of gene following drug perturbation
Measurement: gene expression by RNA-seq

Dose=1uM, Acetazolamide, Carbonic Anhydrase Type XIII Inhibitors;Carbonic Anhydrase Type II Inhibitors;Carbonic Anhydrase Type VI Inhibitors;Carbonic Anhydrase Type XV Inhibitors;Carbonic Anhydrase Type XIV Inhibitors targeting AQP4, CA1, CA2, CA3, CA4, CA5A, CA6, CA8, CA11, CA12, CA5B, CA14, CA10, CA13 (Novartis, 1986)

Increased expression (1):
TIMM8B

Link: https://pubchem.ncbi.nlm.nih.gov/compound/1986
